Set: AB-92-LS83_0.01uM
Species: Homo sapiens
Database: Harmonizome dataset NIBR DRUG-seq U2OS MoA Box Gene Expression Profiles
Description: Dose=0.01uM, Flurbiprofen targeting SC5D (Novartis, 3394)
Link: https://pubchem.ncbi.nlm.nih.gov/compound/3394
Set type: drug perturbation
Association: gene-drug perturbation associations by differential expression of gene following drug perturbation
Measurement: gene expression by RNA-seq

Increased expression (88):
- RPL37A (ribosomal protein L37a)
- APRT (adenine phosphoribosyltransferase)
- RPLP2 (ribosomal protein lateral stalk subunit P2)
- ROMO1 (reactive oxygen species modulator 1)
- COX8A (cytochrome c oxidase subunit 8A)
- PDIA4 (protein disulfide isomerase family A member 4)
- RPS5 (ribosomal protein S5)
- FBXW5 (F-box and WD repeat domain containing 5)
- FAU (FAU ubiquitin like and ribosomal protein S30 fusion)
- RPS15 (ribosomal protein S15)
- FKBP1A (FKBP prolyl isomerase 1A)
- RPS27 (ribosomal protein S27)
- UBC (ubiquitin C)
- NDUFA11 (NADH:ubiquinone oxidoreductase subunit A11)
- RPS14 (ribosomal protein S14)
- LSM7 (LSM7 homolog, U6 small nuclear RNA and mRNA degradation associated)
- MLF2 (myeloid leukemia factor 2)
- RPL38 (ribosomal protein L38)
- SSNA1 (SS nuclear autoantigen 1)
- MFGE8 (milk fat globule EGF and factor V/VIII domain containing)
- RPL35A (ribosomal protein L35a)
- NDUFB10 (NADH:ubiquinone oxidoreductase subunit B10)
- SSR4 (signal sequence receptor subunit 4)
- COX5B (cytochrome c oxidase subunit 5B)
- VPS28 (VPS28 subunit of ESCRT-I)
- CALR (calreticulin)
- BLVRB (biliverdin reductase B)
- EIF5AL1 (eukaryotic translation initiation factor 5A like 1)
- TERT (telomerase reverse transcriptase)
- SEC61A1 (SEC61 translocon subunit alpha 1)
- RPL18A (ribosomal protein L18a)
- HSD17B10 (hydroxysteroid 17-beta dehydrogenase 10)
- NDUFA3 (NADH:ubiquinone oxidoreductase subunit A3)
- SNRPB (small nuclear ribonucleoprotein polypeptides B and B1)
- MZT2A (mitotic spindle organizing protein 2A)
- POLR2E (RNA polymerase II, I and III subunit E)
- AXL (AXL receptor tyrosine kinase)
- FTL (ferritin light chain)
- ZNRD2 (zinc ribbon domain containing 2)
- SNRPD2 (small nuclear ribonucleoprotein D2 polypeptide)
- OLFML3 (olfactomedin like 3)
- SCAND1 (SCAN domain containing 1)
- HMGA1 (high mobility group AT-hook 1)
- YDJC (YdjC chitooligosaccharide deacetylase homolog)
- SLC12A7 (solute carrier family 12 member 7)
- CDC20 (cell division cycle 20)
- MFAP2 (microfibril associated protein 2)
- POLR2L (RNA polymerase II, I and III subunit L)
- RPL15 (ribosomal protein L15)
- C19orf33 (chromosome 19 open reading frame 33)
- S100A2 (S100 calcium binding protein A2)
- NR2F6 (nuclear receptor subfamily 2 group F member 6)
- DNLZ (DNL-type zinc finger)
- RBM38 (RNA binding motif protein 38)
- LGALS1 (galectin 1)
- S100A6 (S100 calcium binding protein A6)
- VKORC1 (vitamin K epoxide reductase complex subunit 1)
- UQCR11 (ubiquinol-cytochrome c reductase, complex III subunit XI)
- PTRHD1 (peptidyl-tRNA hydrolase domain containing 1)
- KEAP1 (kelch like ECH associated protein 1)
- AP1S1 (adaptor related protein complex 1 subunit sigma 1)
- NEDD8 (NEDD8 ubiquitin like modifier)
- TMEM9 (transmembrane protein 9)
- RPL10A (ribosomal protein L10a)
- PGP (phosphoglycolate phosphatase)
- TIMP1 (TIMP metallopeptidase inhibitor 1)
- LAMTOR4 (late endosomal/lysosomal adaptor, MAPK and MTOR activator 4)
- SIGMAR1 (sigma receptor chaperone 1)
- RPL18 (ribosomal protein L18)
- RPS7 (ribosomal protein S7)
- TNNI3 (troponin I3, cardiac type)
- TMEM109 (transmembrane protein 109)
- GDI1 (GDP dissociation inhibitor 1)
- PEX14 (peroxisomal biogenesis factor 14)
- MTLN (mitoregulin)
- TSPAN31 (tetraspanin 31)
- NDUFA13 (NADH:ubiquinone oxidoreductase subunit A13)
- KRT17 (keratin 17)
- IL1A (interleukin 1 alpha)
- IER3 (immediate early response 3)
- TPSG1 (tryptase gamma 1)
- BCL7C (BAF chromatin remodeling complex subunit BCL7C)
- ZNF593 (zinc finger protein 593)
- MICALL1 (MICAL like 1)
- PSMD1 (proteasome 26S subunit, non-ATPase 1)
- KRT18 (keratin 18)
- METRN (meteorin, glial cell differentiation regulator)
- MBOAT7 (membrane bound acylglycerophosphatidylinositol O-acyltransferase MBOAT7)

Decreased expression (71):
CALCOCO2, UNKL, ZNHIT3, FAM32A, COMMD2, PPP2CA, MCM3, SUB1, TTL, HLA-B, HSPB8, TFAM, HRNR, UQCRH, PCSK1N, CDK5RAP3, TXNRD1, TOP2A, CDK10, AKR1B1, UTP4, APH1A, NPM1, SETD7, ATF3,
MAGEA4, ZNF579, RPL11, NUDT22, TADA2B, RFK, MAD2L1BP, RPL6, ACTG1, PLCG1, OAZ2, OLA1, UQCR10, HERPUD1, PSMB1, IQSEC1, NAPSA, SNX7, PRCC, MTCH1, SEC13, SCPEP1, ID1, NME1-NME2, MRPL21,
EVL, PCNA, MELK, HNRNPA2B1, PDF, TMEM250, ISCU, EMC6, SEPHS1, RBM5, RTKN, DLGAP5, TOMM5, MORF4L1, NHP2, CMTM3, CUTA, HEXIM1, CCT3, CABLES2, ZC3H3
